Gene list: TNFRSF8
Species: Homo sapiens
Database: Harmonizome dataset LINCS L1000 CMAP CRISPR Knockout Consensus Signatures
Description: tumor necrosis factor receptor superfamily, member 8. The protein encoded by this gene is a member of the TNF-receptor superfamily. This receptor is expressed by activated, but not by resting, T and B cells. TRAF2 and TRAF5 can interact with this receptor, and mediate the signal transduction that leads to the activation of NF-kappaB. This receptor is a positive regulator of apoptosis, and also has been shown to limit the proliferative potential of autoreactive CD8 effector T cells and protect the body against autoimmunity. Two alternatively spliced transcript variants of this gene encoding distinct isoforms have been reported. [provided by RefSeq, Jul 2008] (NCBI Entrez Gene Database, 943)
Link: https://ncbi.nlm.nih.gov/gene/943
Set type: gene perturbation
Association: gene-gene associations by differential expression of gene A following perturbation of gene B
Measurement: gene expression by L1000 assay

Increased expression (250):
DNAJA3, S100A9, S100A8, TIMM9, NIBAN1, CA2, RGS4, IFI16, DPYD, ELANE, CSRP3, LTF, SLC15A2, CXCL12, LRRC17, GBP1, ARID4A, CSTA, SYNGR3, SLPI, CNN3, RCN2, SV2A, SELL, MNDA,
GYPC, CD200, SNCA, ALCAM, PRKD3, MXRA7, EVI2A, MYO1C, LOX, DNMT3A, PITX3, H1-0, HBB, NDFIP1, ATRAID, EIF5A, SLC5A6, SPARC, MAX, PDE4B, CTSG, GJA1, CRELD2, APOBEC3B, DCXR,
PI3, NEK7, GCA, POLE2, SSR3, CD53, FZD6, TRIM22, CD2, GAS1, LST1, RPS6KA2, IGFBP2, ABHD10, PRPF4, BCL11A, HAUS4, CYBRD1, GLUL, AK4, COG7, GINS1, LCN2, LRIG1, PSMB9,
LGALS13, LYZ, RARRES1, MT1HL1, GIMAP4, SLC25A12, PIP4K2B, RUVBL1, DCK, ASH2L, NDUFB5, CFLAR, BBOX1, CXCL13, TPM4, LY96, NPRL2, MAT2B, CETN2, HOPX, LMNB1, MRPL19, NNMT, CD36, MPO,
STEAP1, KCTD12, CHEK2, ANXA3, SNUPN, VPS72, NRGN, GOLT1B, CST7, GEMIN2, SFRP1, ALDOC, PNMA2, MT2A, SMCO4, RMI1, CCNA2, NUDT21, B3GNT1, NRN1, SMAGP, ADD3, ARPC5, EFEMP1, CDK14,
RHOT1, RAB29, PRKCQ, MRPL24, DAZAP2, MT1G, DHPS, APEX1, RRAS2, CASP2, NXT1, ME2, COX7A2L, RNASEH2A, NT5E, FABP4, MYH10, GALNT3, ARHGAP15, CNOT8, CIAO3, COMMD10, CCK, CX3CL1, C1QBP,
VSNL1, SERHL2, TGFBR2, TMEM230, CTSS, RPRD1A, TOX, EDEM3, TMT1A, GEMIN6, ATP2B4, PRIM1, NDC1, S100A7, H1-10, PRKCA, TNFSF4, SNRNP25, BIRC5, MRPS27, SARS1, CPVL, TERF2, NIPSNAP2, SAMHD1,
PXDN, PRDX6, CLIC3, HSDL2, LMO3, SOX11, LAPTM4B, RPA2, KLK10, NCAPD2, FKBP5, RGS10, GAP43, DEFB1, PCYOX1L, NUP37, RSL1D1, C3, AURKB, CNN2, SERPINB2, UQCRC2, MRPL17, ZDHHC4, NREP,
FSD1, MRPS16, CLEC2B, VAMP5, PEA15, SET, UBE2A, TLE4, MRPL58, DPH5, IFNGR1, KRCC1, DEFA4, FLT3, EXTL2, RAD54B, SLC4A4, MRPL40, DLGAP5, GABARAPL2, RCAN1, MDH1, TCEA1, PREPL, GABRP,
S100A12, MRPS7, DEPP1, ANXA1, KIFAP3, MBOAT2, CNTN1, H2AC25, ANKRD46, NDUFS4, ALG6, PSAT1, PPP3CB, POLB, ADGRL2, TNC, PCLAF, CANX, ADAM28, PADI2, SAP30, NIPSNAP1, MAL, SRPRB, IFT52

Decreased expression (249):
GAPDH, DACH1, BRD2, TOX3, USP7, DSP, TGFBI, QPCT, TM9SF3, SMAD7, AKR1C1, DEGS1, ADGRF5, CCN2, AKR1C2, UCP2, PERP, DYNLL1, MIR22HG, TFF1, STK26, KIF5B, SLC38A1, HLA-DQA1, FRZB,
MBL2, MAF, VEGFA, PPFIA1, RPS4Y1, STAG2, SPINK1, TSC22D2, INSM1, GAREM1, SCGB2A2, SLC16A6, SIK1, MICALL2, MXRA5, SPP1, SNRNP70, CUX1, GCLC, MXD4, SRRT, FTH1, ADGRG2, TBX3, NAPA,
EIF6, BRD4, NCOR2, TGFBR3, EPB41L3, TUBB2A, MGLL, OSR2, AEBP1, HSPA1A, DKFZP586I1420, INPP5A, HMOX1, MAP7, SLC39A8, FNDC3B, LAMB1, LMNA, SFN, PMEPA1, ING3, SOWAHC, PLXND1, EFNB2, BTG1,
USP47, IGF2R, NOTCH1, KLF6, COMP, GNA11, SLC29A1, MICAL1, RTN2, INAVA, KMT5B, RNF19B, INPPL1, STK25, CYP3A5, NFATC3, MYO1E, CD40, BAZ2A, GSE1, ARID4B, PLIN2, SLC7A11, DDX39A, EZR,
NELL2, SH3BP4, IGF1R, JMJD1C, CTSZ, APOD, AGR2, RRAGC, MATN2, SETBP1, CHD4, COL16A1, TDG, NVL, LGR4, IPO13, RSRC2, CA12, GSTT1, SFPQ, COL18A1, HIP1R, MLPH, AOPEP, MPPED2,
GOLGA8A, PNN, CLEC3B, LPCAT1, FBXW12, ADIRF, PRPF40A, THSD7A, PLAAT1, MYO6, CST1, KDM5A, ATP1B3, PIR, SAFB2, S100P, CXCL5, SKIC2, LRPAP1, MID1, LYPD3, TENT5A, MYH9, NOTCH2NLA, CES1,
SLC35D1, PDZK1, H2BC12, DDX3Y, SPAG9, TUBB4B, MET, AGAP1, EXPH5, RBM47, STK10, ZBTB20, TRIM8, PGAM1, MYO10, UBE2S, PFKL, PDE10A, SOX4, RABEP2, TPSAB1, MCAM, ZNF721, KIAA0232, OSBPL10,
PLEC, MBOAT7, AOC1, USP3, HSPA4L, IER5, GPNMB, RETREG2, RHOBTB3, SLIT2, ZC3HAV1, TXLNA, IFI27, JUNB, LITAF, C11orf24, CUL3, PHLDA2, TOMM40, ZNF331, WASL, GOLGA8H, PRRC2C, ABCC5, LSS,
TIMP3, NECTIN2, CYP24A1, AKIRIN1, FAM53B, RBBP6, PPP1R14B, CPSF6, MAPK6, DYNC1LI2, CHIC2, SFRP4, SQLE, PXDC1, NXF1, C3orf52, TBC1D12, SPOCK1, COL4A3, MAGEA1, ZSWIM8, BHMT2, MPC2, ZKSCAN1, BAG6,
CDH1, MAEA, YBX3, BASP1, UBR4, PRR5, PLA2G7, CHST1, GNL2, AKR1C3, CTSA, CLIP2, GOLGB1, SLC30A1, ACSL1, INHBA, COL4A2, ASPN, IST1, COL14A1, SLC75A1, PLAAT3, VAMP8, ZBTB10
